Gene list: BRD-K92428232_GSK-461364_MCF7_24_h_0.04_um
Species: Homo sapiens
Database: Harmonizome dataset LINCS L1000 CMAP Signatures of Differentially Expressed Genes for Small Molecules
Set type: small molecule perturbation
Association: gene-small molecule associations by differential expression of gene following small molecule perturbation
Measurement: gene expression by L1000 assay

Increased expression (45):
1060P11.3, ALDH1A3, AMIGO2, AUTS2, CCL5, CDA, CLIC3, CLSTN1, COCH, COTL1, CX3CR1, CXCL3, DACH1, DMD, DNAJA3, FKBP11, FLRT2, GATA6, GHR, HSD17B2, HSPB8, IGHM, MBTPS1, MEF2C, MICAL1,
NSMF, P3H2, PCSK6, PHLDA1, PIK3R1, PLBD1, PLCG2, PODXL, PRKCZ, PROM1, PTGER2, RBM25, RBP1, RHOC, SLC7A5, SRPX, TCL1A, TPM1, U2AF1, ZDHHC11

Decreased expression (92):
- ADAMDEC1 (ADAM like decysin 1)
- AHNAK2 (AHNAK nucleoprotein 2)
- AHR (aryl hydrocarbon receptor)
- AKR1C1 (aldo-keto reductase family 1 member C1)
- AKR1C2 (aldo-keto reductase family 1 member C2)
- AKR1C3 (aldo-keto reductase family 1 member C3)
- ARMCX2 (armadillo repeat containing X-linked 2)
- ATAD2 (ATPase family AAA domain containing 2)
- B3GNT1
- BPHL (biphenyl hydrolase like)
- CCNE2 (cyclin E2)
- CD24 (CD24 molecule)
- CDCA4 (cell division cycle associated 4)
- CDK1 (cyclin dependent kinase 1)
- CDKN2C (cyclin dependent kinase inhibitor 2C)
- CFB (complement factor B)
- CHI3L1 (chitinase 3 like 1)
- CHN1 (chimerin 1)
- CHN2 (chimerin 2)
- COL3A1 (collagen type III alpha 1 chain)
- COPS7A (COP9 signalosome subunit 7A)
- CPD (carboxypeptidase D)
- CPE (carboxypeptidase E)
- CRABP1 (cellular retinoic acid binding protein 1)
- CXADR (CXADR cell adhesion molecule)
- CXCL10 (C-X-C motif chemokine ligand 10)
- CXCL11 (C-X-C motif chemokine ligand 11)
- CXCL9 (C-X-C motif chemokine ligand 9)
- DSP (desmoplakin)
- ECT2 (epithelial cell transforming 2)
- ENO2 (enolase 2)
- ESR1 (estrogen receptor 1)
- FABP5 (fatty acid binding protein 5)
- FCGBP (Fc gamma binding protein)
- FKBP5 (FKBP prolyl isomerase 5)
- GALNT6 (polypeptide N-acetylgalactosaminyltransferase 6)
- GLUL (glutamate-ammonia ligase)
- GPNMB (glycoprotein nmb)
- GTPBP8 (GTP binding protein 8)
- GUSBP3 (GUSB pseudogene 3)
- H1-2 (H1.2 linker histone, cluster member)
- H2AX (H2A.X variant histone)
- HMGB2 (high mobility group box 2)
- HOXC6 (homeobox C6)
- IGFBP2 (insulin like growth factor binding protein 2)
- IL1R1 (interleukin 1 receptor type 1)
- KCNJ2 (potassium inwardly rectifying channel subfamily J member 2)
- KRT15 (keratin 15)
- KRT2 (keratin 2)
- LRIG1 (leucine rich repeats and immunoglobulin like domains 1)
- LXN (latexin)
- LYZ (lysozyme)
- MAB21L2 (mab-21 like 2)
- MAOA (monoamine oxidase A)
- MAPT (microtubule associated protein tau)
- MKI67 (marker of proliferation Ki-67)
- MMP12 (matrix metallopeptidase 12)
- NR4A2 (nuclear receptor subfamily 4 group A member 2)
- NUSAP1 (nucleolar and spindle associated protein 1)
- PACSIN3 (protein kinase C and casein kinase substrate in neurons 3)
- PBK (PDZ binding kinase)
- PDCD4 (programmed cell death 4)
- POLQ (DNA polymerase theta)
- RAB31 (RAB31, member RAS oncogene family)
- RAPGEF5 (Rap guanine nucleotide exchange factor 5)
- RELN (reelin)
- RNASE4 (ribonuclease A family member 4)
- S100A14 (S100 calcium binding protein A14)
- SCGB1D2 (secretoglobin family 1D member 2)
- SELENOP (selenoprotein P)
- SERPINA1 (serpin family A member 1)
- SERPINB4 (serpin family B member 4)
- SERPINB9 (serpin family B member 9)
- SHC1 (SHC adaptor protein 1)
- SLC1A3 (solute carrier family 1 member 3)
- SRGN (serglycin)
- SST (somatostatin)
- ST6GALNAC5 (ST6 N-acetylgalactosaminide alpha-2,6-sialyltransferase 5)
- STAT1 (signal transducer and activator of transcription 1)
- STC2 (stanniocalcin 2)
- SYBU (syntabulin)
- TFAP2B (transcription factor AP-2 beta)
- TMEM176B (transmembrane protein 176B)
- TMT1A (thiol methyltransferase 1A)
- TOP2A (DNA topoisomerase II alpha)
- UBA6 (ubiquitin like modifier activating enzyme 6)
- UBE2C (ubiquitin conjugating enzyme E2 C)
- UCP2 (uncoupling protein 2)
- VEGFA (vascular endothelial growth factor A)
- WFDC2 (WAP four-disulfide core domain 2)
- XBP1 (X-box binding protein 1)
- XIST (X inactive specific transcript)
